# CPC005 VCAP 6H-trichostatin a-10.0

Organism: Homo sapiens
Source: Enrichr library LINCS L1000 Chem Pert
Set type: genes differentially expressed after treatment with a drug or compound
Resource: https://clue.io/

Up-regulated or higher (97):
CEP72, GRIK1, CCNA1, ANKRA2, CEP85, DNAH3, CCR1, USF2, CCDC59, C1QB, CALU, P4HTM, PIN1P1, CIB2, ENTREP3, XK, GNAI3, CD68, TEX41, COL11A2, NFIB, CHMP6, MELK, RETREG2, GHR,
CACNG5, LDOC1, GNAQ, COPZ2, GOLGA1, CRH, EIF2D, NOTCH1, PTPRC, NPM1, GSTM1, AHCYL2, CHIT1, DCLK1, DECR2, PPIL2, CCND2, PRCP, ASIC2, MTERF3, LEPR, HSP90B1, APIP, EPS8L1, DAG1,
CRIM1, CACNB2, PRKCQ, NFKBIA, ZNF586, DNASE1L3, PLS1, EPB41L1, CEP170, MAP3K4, STUM, CCDC144A, ALAS1, APOE, LAP3, RASA1, CCR9, BZW1, ATXN2L, BFSP2, H2AX, ADH5, ETAA1, ACRV1, KIR3DL1,
BEST2, NOX5, ABCA5, CENPC, ARL4C, ACOT11, DICER1, CPNE6, HSPH1, CREBZF, C1QA, C11orf71, AKR1C3, STK10, EPHA3, POGLUT2, SPAG7, ALDH7A1, GADD45A, AURKA, DYNLL1, GPD2

Down-regulated or lower (80):
- BAD (BCL2 associated agonist of cell death)
- CHD3 (chromodomain helicase DNA binding protein 3)
- COLGALT2 (collagen beta(1-O)galactosyltransferase 2)
- ELK4 (ETS transcription factor ELK4)
- ATP2C1 (ATPase secretory pathway Ca2+ transporting 1)
- CDHR1 (cadherin related family member 1)
- ACSL5 (acyl-CoA synthetase long chain family member 5)
- PCM1 (pericentriolar material 1)
- APOBEC3G (apolipoprotein B mRNA editing enzyme catalytic subunit 3G)
- EED (embryonic ectoderm development)
- SPTAN1 (spectrin alpha, non-erythrocytic 1)
- VPS72 (vacuolar protein sorting 72 homolog)
- OXCT1 (3-oxoacid CoA-transferase 1)
- RBM48 (RNA binding motif protein 48)
- SHB (SH2 domain containing adaptor protein B)
- DCAF11 (DDB1 and CUL4 associated factor 11)
- FBLN2 (fibulin 2)
- MYL9 (myosin light chain 9)
- SLC3A2 (solute carrier family 3 member 2)
- PDE4DIP (phosphodiesterase 4D interacting protein)
- DEGS1 (delta 4-desaturase, sphingolipid 1)
- HRH3 (histamine receptor H3)
- CYP2A7P1 (cytochrome P450 family 2 subfamily A member 7 pseudogene 1)
- TUBB6 (tubulin beta 6 class V)
- LINC01565 (long independently transcribed non-coding RNA 1565)
- HRC (histidine rich calcium binding protein)
- BBIP1 (BBSome interacting protein 1)
- EIF3G (eukaryotic translation initiation factor 3 subunit G)
- APC2 (APC regulator of Wnt signaling pathway 2)
- EFCAB14 (EF-hand calcium binding domain 14)
- GMDS (GDP-mannose 4,6-dehydratase)
- ASPN (asporin)
- DFFA (DNA fragmentation factor subunit alpha)
- RPIA (ribose 5-phosphate isomerase A)
- DSP (desmoplakin)
- HS6ST1 (heparan sulfate 6-O-sulfotransferase 1)
- FTCD (formimidoyltransferase cyclodeaminase)
- GPR161 (G protein-coupled receptor 161)
- LYRM1 (LYR motif containing 1)
- ANXA2P3 (annexin A2 pseudogene 3)
- FGFR2 (fibroblast growth factor receptor 2)
- DNAJC4 (DnaJ heat shock protein family (Hsp40) member C4)
- CD86 (CD86 molecule)
- OXA1L (OXA1L mitochondrial inner membrane insertase)
- ALDH4A1 (aldehyde dehydrogenase 4 family member A1)
- B3GALT1 (beta-1,3-galactosyltransferase 1)
- TRAPPC6A (trafficking protein particle complex subunit 6A)
- CASP3 (caspase 3)
- CDV3 (CDV3 homolog)
- BECN1 (beclin 1)
- CTNND1 (catenin delta 1)
- DMAC2L (distal membrane arm assembly component 2 like)
- FXYD7 (FXYD domain containing ion transport regulator 7)
- CAMK2B (calcium/calmodulin dependent protein kinase II beta)
- GRIN1 (glutamate ionotropic receptor NMDA type subunit 1)
- NOSIP (nitric oxide synthase interacting protein)
- SPATA6 (spermatogenesis associated 6)
- ASGR1 (asialoglycoprotein receptor 1)
- IL21R (interleukin 21 receptor)
- CADM4 (cell adhesion molecule 4)
- SMNDC1 (survival motor neuron domain containing 1)
- PTPRK (protein tyrosine phosphatase receptor type K)
- P3H2 (prolyl 3-hydroxylase 2)
- MOG (myelin oligodendrocyte glycoprotein)
- HILPDA (hypoxia inducible lipid droplet associated)
- CSPG5 (chondroitin sulfate proteoglycan 5)
- ARAP2 (ArfGAP with RhoGAP domain, ankyrin repeat and PH domain 2)
- AKT1 (AKT serine/threonine kinase 1)
- DAXX (death domain associated protein)
- CNOT4 (CCR4-NOT transcription complex subunit 4)
- RFX5 (regulatory factor X5)
- STAT5B (signal transducer and activator of transcription 5B)
- KRT8P12 (keratin 8 pseudogene 12)
- CROCC (ciliary rootlet coiled-coil, rootletin)
- AGK (acylglycerol kinase)
- METRN (meteorin, glial cell differentiation regulator)
- ADRA1A (adrenoceptor alpha 1A)
- OPLAH (5-oxoprolinase, ATP-hydrolysing)
- ACTR5 (actin related protein 5)
- DNAH17 (dynein axonemal heavy chain 17)
